# Clpp KO mouse GSE40207 sample 568

Organism: Mus musculus
Source: Enrichr library Gene Perturbations from GEO
Set type: genes differentially expressed after knockdown, knockout, mutation or overexpression of the named gene
Resource: http://www.ncbi.nlm.nih.gov/geo/

Up-regulated or higher (252):
Rassf9, 2310040G07Rik, Cxcl14, Scn5a, Frat2, Bdnf, Fbp2, Phf1, Taf13, Slc22a3, Abcb1a, Mup1, Map10, Plekha8, Nudt12, Gm10336, Klhl8, Plscr4, Spopl, H4c8, Abhd3, Galnt7, Phkg1, Alas1, Slit2,
Snhg14, Dbt, Tdrp, Fas, Adgrf5, Reln, Nherf4, Prkag3, Slc17a5, H3c14, Bik, Adrb1, Spaar, Smco1, Cnmd, Ift70a1, Cfap36, Galnt18, Gpr22, Ccdc149, Tcaim, Cep19, Aspn, Amph, Myo1b,
St8sia6, Adgrl4, Prdm15, Fam81a, Zbtb16, Lpar6, Pvalb, Ppp1r3d, Klk1b9, 9030612E09Rik, Fam217b, 6720422M22Rik, Nmb, Slc26a6, Ky, Bend5, Amn1, Cdh22, Camk2b, Abra, Clpp, Hnmt, 2010320M18Rik, Rasl10a, Scn4b,
Ipp, Phtf2, Rbp7, Irx2, Tango6, Pfkfb1, Prcc, Thbs2, Ago4, P4ha2, 9430011C21Rik, Tmf1, Rsbn1l, B330016D10Rik, Trabd2b, Prg4, Egln3, Capn3, Ghdc, Sox7, AU021092, A530016L24Rik, 5031439G07Rik, Lypd2, Sh3gl2,
Kcnk1, Pla2g5, Trpc3, Rpl3l, Il15, Sh3rf2, Nxpe4, Ano10, Slco5a1, Zfp626, Sox13, Gramd1b, Egf, Aasdh, Rev1, Nudt6, Pdp2, Spc24, Tesc, E2f6, BC024137, Samtor, Ackr3, Poln, Zfp775,
BC034090, Igsf11, Pik3r6, Meox2, Rgs4, Map4k4, Drd2, Lgi1, Cntn5, Armh4, Krt222, Vegfc, Sybu, Rhpn2, Cryba4, Slc60a1, Etfbkmt, Rai2, Kif26a, Cdkn1c, Pdgfd, Efnb3, Tmem82, Plscr2, Vash1,
2810416G20Rik, Snhg11, Memo1, Dsp, Aplnr, St8sia4, Dcun1d4, Skap2, Lrp12, Myct1, Higd1b, Ca4, Gm9502, Dgkh, Rida, 1700080G18Rik, Lin52, Uaca, Chac2, Zc3h8, Dnajc1, 2310002L09Rik, Actc1dt, Pex11a, Tpd52l1,
Mrs2, Ormdl1, C77097, Slc46a3, Gm2670, Aldob, 6430537K16Rik, Slc36a1, Trpm4, Fah, E430014B02Rik, Cped1, 6230424C14Rik, Hspa1l, Hspa12b, 4732423E21Rik, Ppm1d, AI117581, Zfp518a, Adamts7, Homer2, Inpp4b, Mylk4, Prickle2, Sacs,
Sema3g, Fat4, Npc1, Msh6, Nudt1, Nmnat1, Vwa7, Asb5, E230013L22Rik, Fmo5, Lcn2, Ehhadh, C330006P03Rik, Stard6, Acsm5, D7Wsu130e, B230337E12Rik, Serpine1, Gphn, Fnbp1l, C030014I23Rik, Rnf144a, Fap, Lypd8l, Atad1,
Lingo3, AI956758, Zmat1, Kbtbd3, Ankrd37, Tex30, Fam131a, Suox, 1110019D14Rik, Dync2li1, H3c15, Ephb1, Pcp4, Klra9, P2ry2, 8030447M02Rik, Caml, Rhbdl3, Amy1, Map3k4, Fhip1a, P2rx5, Coq10b, Myot, C1qtnf9,
Adamtsl5, Zfp35

Down-regulated or lower (347):
Fxyd5 Trf Acp5 Nupr1 Lgals9 Tmem119 Pycr1 Irf7 Ms4a6b Slc7a7 H2-L Bex3 Selenow Aldh18a1 Adipoq Pcolce Zbp1 Fxyd3 Smoc1 Cd1d1 Irgm1 Cdh11 Iars1 Trpt1 Ly6e
BC026585 Rab33a Ptprc Slc38a1 Myl7 Hp Sphkap Otud5 Ttr Psat1 Smad6 Ccl19 Eprn Ebi3 Scin Ifi35 Xaf1 Ptgds Bmp10 Gpx3 Cenpt Igf2 Slc3a2 Itga8 Serpina1c
Nlrc5 Irf1 Dstn Slc27a2 Tagln Gm9706 Slamf9 Rcn3 Gbp3 Pam Gdf15 Tceal8 Cnn1 Nppa Flna Igfbp5 Lgals3bp Frmd5 Chac1 Bgn Retnla Ly86 Pygl Prkar2b Irf9
Lyve1 Osr1 Rfxank Ifit3 S100a11 Ccdc3 Tifa Gbp10 Gars1 Ddx60 4933416M07Rik Parp10 Aars1 Aldh1b1 Prdm6 Gnb3 Mx2 Psmb9 Csrp2 Cyb5r1 Emilin2 H2-T10 Kcne1 Cd274 Scd1
Pcbd1 Plagl1 Ifi27 Dctd Cxcl13 Acta1 Myl4 Upk3b Fnip2 Fgf12 Uba7 Gltp Ftl1 Tmem100 5930427L02Rik Aldh1l2 Cd79b Cdkn1a Nmi Cyp3a11 Rspo1 Glipr1 Stat1 Rpl12 Mars1
Tgfbi Azgp1 Sars1 Rbp4 Sytl2 Sfrp2 Egr1 Epyc Rhbdd1 Trib3 1810013A23Rik Ccn4 Serpina1b Dtx3l Ugt1a6a Atf5 Phf11a Agap1 Plp2 Trim30d Vsig4 Lrrn4 Alas2 Pla2g4a Cilp2
Apoa2 Trim30a Ifih1 Tmprss6 Nanp Apoc1 Gbp2 Camk1d Ccl12 Acaca Cfd Ctsk Comp Apoe Cdh4 Ahrr Lilrb4a Tmem176b Cd209f Niban1 Mfap4 Hpx Oas1g Rbp1 Cebpa
Ccnd2 Ifi213 Creb3l2 Ifi27l2a Dap Nme4 Slc24a3 Upk2 Nab2 Arhgap9 Asns Slc29a2 Plac8 Efhd2 Cxcl9 Eno1b Olfml2b Oasl2 Rap1gap Postn Atf4 Ddit3 Folr2 Ighg Hmcn1
Ifit1 Igtp Angptl6 C1qb Gnmt C2 Pdlim3 4933426K07Rik Ifitm3 Vim N4bp2l1 9430041P20Rik Col1a1 Hk1 Cd52 Rbm43 Ncf2 Ca3 Upp1 Ctss Alb Cfb Igfbp4 Fasn Isg20
Stard10 Cdo1 Ifi44 Apol9a Gm11190 Igfbp3 Sost Tinagl1 Pzp2 Col18a1 Myl9 Stbd1 Dusp4 H2-K1 Rpl3 Gbp7 C1qa Bex1 Gm19277 Prtn3 Ms4a6c Ccn3 Foxc1 Cxcl10 Itih5
Psmb10 Eef1a1 Myc Cdc45 Tbc1d25 Fmod Ucp2 Mpeg1 Ppp1r15a Snd1 Cd74 Phlda3 Ncf4 Cytl1 Susd5 Carns1 Cyp2e1 Chchd6 Gclm BC022687 Irgm2 Ccn2 4930542D17Rik Npr3 Ahnak2
Psmb8 Tenm4 Cd3g Dpysl3 Trim34a Igkj1 Lad1 Oas2 Apod Yars1 Tgtp1 Tceal9 Oasl1 Parp12 D7Ertd443e Ccl5 Ugt1a9 Cd207 Rsad2 Gm3916 Slfn8 Fos Ifit2 Krt19 Ucp1
Cers6 Jchain Lgals3 BC023105 Tmem51 Maged2 Slc7a5 Gng2 Pck2 Pde3b Uchl1 Slfn2 Tmem45b Dlgap3 Scara3 Col14a1 F2r Rtp4 H2-M3 Mlana Nt5dc2 Sh3bp1 Dnph1 Tmem163 Brca2
Usp18 Nr4a1 Fcer1g Ncoa7 Gsta2 Tmem252 Hamp Mthfd2 Phgdh Pir Iglc3 C4b Plvap Thbs4 Il33 Ecrg4 Zfp579 Ifi47 Spire2 Fgf21 Iigp1b Dkk3

Study: GSE40207
